Organism: Homo sapiens
Source: Harmonizome dataset LINCS L1000 CMAP Chemical Perturbation Consensus Signatures
Set type: small molecule perturbation
Association: gene-small molecule associations by differential expression of gene following small molecule perturbation
Measurement: gene expression by L1000 assay

Increased expression (205):
KAZALD1, MXRA8, SCAF4, HGSNAT, MSANTD2, CD160, CTSK, SALL1, NCOA1, KERA, LETMD1, UPF3A, GALNT12, ZNF37BP, RERGL, SETBP1, FYN, CPQ, CCL17, SIM1, CCDC92, COQ7, WDR19, CCNJ, SLC38A6,
STK39, GCFC2, TPK1, PDE1A, FMOD, LRP5L, SALL2, TCTN3, MCM9, TGFBR3, TNMD, LAMA1, GRIA2, PPM1H, SHLD2, ARMCX6, ZNF518A, KLRC3, ARSB, CYP1B1, TOX3, SYNE1, DNAJC10, EXO5, PIK3C3,
ME3, EP400, JADE1, RPP30, BLTP1, PDLIM4, BTG2-DT, NDN, TTC28, NOD1, NSMCE4A, RCOR3, CCL13, HNRNPA1, ISLR, FBXW4, ASAH1, INTS9, ITK, COX15, MEOX2, SSX1, FGFR1, CHML, KLRF1,
GLRB, SEPTIN11, RBM19, REPS1, SLC16A4, DAB2, EPB41L5, PIGT, UCHL1, SOX11, PIGG, CPED1, MAP4K3, PTGDR, SDR39U1, BMPR1A, NPAT, MRTFB, DNMBP, ZCCHC14, NRN1, CCNT2, SEPHS1, PMP22, ACP5,
ZNF423, LRCH3, EPS8L1, NUDT13, GTF3C2, NFS1, MLANA, ZNF84, MAGED2, MUL1, RAG2, ASAP2, TGFBRAP1, CPE, MED17, ANKMY2, SLC16A6, SERTAD3, SNHG32, PSD3, ZWINT, CNOT2, CA8, TRRAP, PAPPA2,
MDK, PIGB, TMEM135, KIF4A, USP11, NCAPH, CEP152, SRPK2, ZNF234, QTMAN, POLA1, COCH, SMAD7, PGAP3, ZNF257, STX18, EVC, TBC1D12, ZEB2, CD247, ADAMTS9, CXCL14, RAB13, FIRRM, UPK3A,
KLRD1, CRIP1, BMP2, PIERCE1, THBS4, ATM, ERBB2, C3orf18, MAEA, BACE2, WEE1, ANAPC5, TSKU, CEP295, ZBTB10, SLCO2A1, STK25, HMGN3, CYP7B1, SLC5A4, METTL17, CRISP3, OLFML2B, CTPS2, TMEM254,
EXTL2, FZD1, SULT1A2, APPL1, MAGI2, H2BC3, MYLIP, SLC13A1, GNRH1, KCTD7, TACC2, CREBZF, JMJD1C, TRIM44, ADRA2A, DROSHA, TNN, MSX1, ELSPBP1, SEMA4F, SAXO6, NR1H3, TAS2R9, BIN3, KRT33B,
MTNR1A, C1S, CRTAP, RPL23AP32, F13A1

Decreased expression (239):
PRKACA ATG3 ZIM2 FUT1 PON1 APCS GAS8-AS1 NR1H2 TMEM40 RPL30 GCNT4 ALOXE3 KLK10 STK4 GADD45A ITIH1 ARRB2 C8G CYP17A1 NOTCH4 CTSD ANGPTL8 DNAJB5 MEST SCARB1
ARTN OVOL2 EFCAB14 CYP21A2 LIMK2 VSNL1 TCP11 HSPB3 UFM1 TMEM53 CYP4F2 PILRA AADAC PON3 PRMT2IP FCHO1 PRKCE CAV1 C8B TOLLIP UGT2B15 STK10 FCN3 C6 ADISSP
ATRNL1 FAM30A SUSD4 DCAF15 LRRC8D TXNL4B AMIGO2 FDXR COLEC11 MRPS10 AOX1 SYN1 TNNI3 INSL3 CYP2D7 AGXT ZNF79 HPR UBE2J1 F2 CALB1 NCS1 KCNQ1 BCAS4 HK3
ONECUT1 CBL TPRA1 SERPINB7 SCN2A DKK3 NOD2 THBS1 PEA15 PDHA2 SRY BAK1 NOVA2 PRAMEF11 GATA4 CD47 UPB1 BET1L NRG1 WNT7A ADH1A TSHZ2 TMA7 TMPRSS4 GSTA1
PTMS TNFSF8 FKBP8 TES KLK8 TMED9 SLC13A4 HAO1 GFRA4 IL36G SYBU KHDRBS2 PPP2R5B PPP1CB INE1 PTPN14 SOX2 CBX2 AICDA TFAP2A GRK2 COPE CNOT3 NAPA PLA2G2F
ADAM19 SLC35A5 CFHR2 TACO1 F9 STXBP5L PRR15L TH CELP GRB2 ALCAM ZNF286A FDPS OR2H1 PTAFR TBXAS1 EPPK1 SEC62 APOBR CPB2 KNG1 RTN2 PLG NDOR1 DOC2B
STAT2 KLHDC3 MGAT3 ZBTB18 PKD1 F11 C4BPA TFR2 TLN1 SLC27A5 CDH13 ADH1B MYO9B FAT2 BAAT SMCP AKAP17A KLK5 ERN1 AKR1C4 ALX4 KCNC1 ABHD8 DOCK4 CDC42EP1
S100G ASCC3 MRTFA TIPRL GIPC1 ABCA7 PML PLEKHO1 PROC CHRNG TMEM259 SAMD4B ILK PFKFB1 SCGB2A1 HSD17B6 SERPINB2 APLP1 ALPP GPR22 COA7 LMTK2 TACR3 ALLC CACNB4
INHBB CCDC134 BMP10 GATM NEBL EHBP1L1 ADH5 AGER CELSR3 SLC15A2 PFDN6 LILRB1 MYH4 MTSS2 PCDH7 CYP4B1 ANGPTL3 R3HDM4 RARG GGTLC2 LSP1 GTPBP3 ASGR2 PADI3 SIGLEC9
C8A VIPR1 PDGFB SLC24A2 FASN CEPT1 CAV2 CBS TMPRSS6 ARK2N SNCB VNN2 GET1 PID1

Gene set: BRD-A08759443
